Organism: Homo sapiens
Source: Enrichr library LINCS L1000 Chem Pert
Set type: genes differentially expressed after treatment with a drug or compound
Resource: https://clue.io/

Up-regulated or higher (58):
- ABCF2 (ATP binding cassette subfamily F member 2)
- ACO2 (aconitase 2)
- AKR1B1 (aldo-keto reductase family 1 member B)
- ALDH3A2 (aldehyde dehydrogenase 3 family member A2)
- AOX1 (aldehyde oxidase 1)
- API5 (apoptosis inhibitor 5)
- ARHGAP28 (Rho GTPase activating protein 28)
- ARL6IP1 (ARL6 interacting reticulophagy regulator 1)
- BCLAF1 (BCL2 associated transcription factor 1)
- C11orf71 (chromosome 11 open reading frame 71)
- C5 (complement C5)
- CACNG5 (calcium voltage-gated channel auxiliary subunit gamma 5)
- CCDC59 (coiled-coil domain containing 59)
- CCL25 (C-C motif chemokine ligand 25)
- CCND2 (cyclin D2)
- CCNH (cyclin H)
- CFH (complement factor H)
- COPS8 (COP9 signalosome subunit 8)
- CORO1A (coronin 1A)
- DBP (D-box binding PAR bZIP transcription factor)
- DECR2 (2,4-dienoyl-CoA reductase 2)
- DICER1 (dicer 1, ribonuclease III)
- DUSP7 (dual specificity phosphatase 7)
- DYSF (dysferlin)
- EI24 (EI24 autophagy associated transmembrane protein)
- EIF1AX (eukaryotic translation initiation factor 1A X-linked)
- FMR1 (fragile X messenger ribonucleoprotein 1)
- GABRB3 (gamma-aminobutyric acid type A receptor subunit beta3)
- HACD3 (3-hydroxyacyl-CoA dehydratase 3)
- HNF4G (hepatocyte nuclear factor 4 gamma)
- HNRNPH2 (heterogeneous nuclear ribonucleoprotein H2)
- HSP90B1 (heat shock protein 90 beta family member 1)
- HSPH1 (heat shock protein family H (Hsp110) member 1)
- IGHM (immunoglobulin heavy constant mu)
- IL13RA1 (interleukin 13 receptor subunit alpha 1)
- KIF2C (kinesin family member 2C)
- LDLRAP1 (low density lipoprotein receptor adaptor protein 1)
- MAB21L1 (mab-21 like 1)
- MELK (maternal embryonic leucine zipper kinase)
- NPHP4 (nephrocystin 4)
- PGRMC1 (progesterone receptor membrane component 1)
- PKP3 (plakophilin 3)
- PRCP (prolylcarboxypeptidase)
- RAB3GAP1 (RAB3 GTPase activating protein catalytic subunit 1)
- RAD50 (RAD50 double strand break repair protein)
- RRP1B (ribosomal RNA processing 1B)
- SMNDC1 (survival motor neuron domain containing 1)
- SPEN (spen family transcriptional repressor)
- TAF1A (TATA-box binding protein associated factor, RNA polymerase I subunit A)
- TAF4 (TATA-box binding protein associated factor 4)
- TANC2 (tetratricopeptide repeat, ankyrin repeat and coiled-coil containing 2)
- TBC1D1 (TBC1 domain family member 1)
- TCP10L3 (t-complex 10 like 3 (pseudogene))
- TM9SF1 (transmembrane 9 superfamily member 1)
- TSKU (tsukushi, small leucine rich proteoglycan)
- UTP14A (UTP14A small subunit processome component)
- VIPAS39 (VPS33B interacting protein, apical-basolateral polarity regulator, spe-39 homolog)
- ZNF586 (zinc finger protein 586)

Down-regulated or lower (52):
AFF3 DOCK6 HOPX ATP6V1C1 FPGS PTPN13 DTNB KCNK5 SKP1 BABAM2 CLDN7 PPIC CPNE6 AKR7A2 XK PPID NGRN CTTN GALE ATF4 CST6 ABCC3 MBNL1 CLCA2 CYP2D6
TMT1A ATP2A3 IQCH CCL22 DCTN5 ABHD2 CREBBP AP3S2 B9D2 CHEK2 CAMK2B CD55 IMPDH1 GAP43 TFDP1 ITIH4 CACNB1 CAPN1 ZNF274 DPY19L2P2 CXCL2 SLC26A1 FOXO4 GAS1 GARRE1
APOA1 GMNN

Gene set: CPC014 HCC515 6H-hy-13001-10.0
